Prenylamine
Homo sapiens, Enrichr library LINCS L1000 Chem Pert Consensus Sigs

Set type: genes differentially expressed after treatment with a drug or compound
Resource: https://maayanlab.cloud/sigcom-lincs/#/Download

Up-regulated or higher (248):
ABCC1, ABCC3, ABHD10, ABLIM1, ACBD3, ACTN1, ADM, ADNP, AKAP9, ALDH1A1, ALDH1A3, ALOX5, AMIGO2, ANXA4, AP1G2, ARID4B, ARNT2, ASAP2, ASXL2, BANK1, BAZ2B, BCAS1, BEX1, BID, BLNK,
BRINP3, CALR, CAPN2, CASP10, CCL18, CCL8, CCR7, CD180, CD1C, CD55, CD70, CDHR2, CDK14, CDS1, CEACAM6, CHN1, CHN2, CHST1, CIAO3, CLDN4, COBL, COMT, COTL1, CST3, CTNND1,
CXCL8, CYTL1, DDIT3, DEGS1, DGKA, DHRS9, DLK1, DMXL2, DRC9, DYNC1I1, EDN3, EHF, ELANE, ELF5, ENTPD1, EPB41L4B, EXOSC4, EZR, F12, F5, FAM3C, FBXO21, FGL2, FUCA1, FZD2,
GABRP, GAD1, GALNT12, GALNT7, GCNT3, GDF15, GMPR2, GNE, GOLGA8A, GOLM1, GPRASP1, GRAMD1C, GRAMD2B, GRB7, GSDME, GTPBP8, HK2, HLA-DOB, HLA-DQA1, HOOK2, HOXB2, HS3ST1, HSD17B2, HSPA4, HSPA6,
HSPH1, IFNGR2, IL1RN, INPP4B, INSIG2, IPO13, KAZN, KCND3, KCNMB1, KCNN4, KCTD14, KIAA0040, KIF5C, KMO, KRT15, KRT19, KRT20, KRT7, KRT81, LGMN, LIMK2, LIMS1, LITAF, LY75, LYZ,
MANSC1, MDK, MFAP5, MMP7, MS4A1, MT1E, MT1F, MT1G, MT1M, MT2A, MYBL1, MZT2A, NELL2, NFATC3, NPEPL1, NT5E, NUPR1, OBSL1, OGFOD3, OSBPL2, PACSIN2, PADI2, PAK1, PAN2, PAX5,
PDCD4, PDGFC, PEG3, PHF20, PI3, PKP4, PLAAT1, PLAC8, PLCG2, PLK2, PLPPR1, PLXNB2, POLR1C, PON2, PPFIBP2, PPL, PPP1R9A, PRAME, PRC1, PRKAG2, PROM1, PRSS12, PRSS8, PSCA, PTGS2,
PTPRN2, PUDP, PXDC1, PYCARD, RAB25, RAB29, RACGAP1, RAMP1, RBP1, RIPOR2, RNFT2, RRM2, RRP8, RTN1, RTN4, RUFY2, S100A7, S100A8, S100A9, SCRN1, SDC2, SERPINA1, SERPINA3, SERPINA5, SHTN1,
SIDT2, SINHCAF, SLC1A1, SLC38A1, SLC43A3, SLC5A6, SMARCA2, SMC1A, SNX13, SORBS2, SORBS3, SPINT1, ST18, STAT6, STK39, SUN1, SYBU, SYCP2, SYT17, TBC1D1, TBC1D9, TF, TGFA, TGFBI, TIMP1,
TM4SF4, TMBIM1, TMC5, TMEM255A, TMPRSS2, TNFAIP2, TNIP1, TOX3, TP53BP2, TRAF5, TRIB2, TRIM2, TSPAN1, UCP2, VAPB, VDR, VEGFA, WEE1, WIF1, WLS, WNT5A, WSB2, ZNF652

Down-regulated or lower (246):
FOXN3, OLFM1, C1S, COL3A1, DDX3Y, NBPF10, STXBP1, CXCL14, KDM5D, PNMA1, PRDX6, SARAF, TTC39A, VCAM1, SLC27A6, CLU, SUPV3L1, AKR1C1, KLF5, GEM, KLK11, ECHDC3, CEMIP2, FHOD3, KRT14,
AGPAT2, FABP5, UQCRFS1, GALNT2, POPDC3, CD81, CSRP2, PIEZO2, SPARCL1, PDGFD, ADK, THBS4, IMPA2, MFNG, BMP2, SPARC, IGF1, CDK6, ID1, TEAD4, HOPX, ARPC5L, EHBP1, IFITM1, FKBP3,
CCL5, FABP4, SATB2, SKP1, NRCAM, EIF1AY, GJA1, CILP, LAPTM4B, PCDH9, TENM3, HMG20B, SIRT3, SPON1, HSPB8, CXCL12, HPGD, SLC47A1, ANKRD11, EBNA1BP2, AURKB, S100A6, GPM6B, WWTR1, GNG11,
CRISPLD2, RASIP1, FMO1, SLC19A3, KANK2, BAD, PDZD2, DDR2, L1TD1, AMACR, RHOBTB1, NNMT, SMTN, SPATS2L, BST2, XPO7, SRD5A1, GAL, COL1A2, CKM, OGN, AK1, BTG3, EPHB2, DLD,
LUM, CALB1, MNAT1, ALDH6A1, AKR1C2, PTGDS, PIK3R1, TGFBR2, DYNLT3, RTL8C, SPINK2, SELENOP, EHD2, HNRNPH3, CEBPA, NQO2, IGFBP6, SCD, POGLUT2, FLRT2, WIPI1, NUDT21, TECR, AHNAK2, MLLT3,
C1R, KRAS, CLEC2B, AKR1C3, CD2, ALDOA, KRT1, SRM, ARG1, GRWD1, DES, SLCO4C1, PROS1, TAC1, CHP1, CHRNA9, RBPMS, OXR1, SRPX, SERPINF1, TYRP1, REXO2, BMP6, COL6A3, RARRES2,
FASN, GHR, EDNRB, HDGFL3, BHMT2, NDN, CREB1, HMGB3, CRK, SFRP4, G3BP1, PSMD4, LHFPL6, FGG, CSRP3, CYCS, LAMB1, CIDEA, CPS1, ERG, NR4A1, IFITM2, PLPP1, TAX1BP3, MRPS16,
C2CD5, NR2F1, COL1A1, ETS1, TATDN2, LRRC17, PHYH, FGB, TAGLN, PMP22, CALCA, GPI, CGA, MDFIC, IGFBP4, PUF60, COL5A1, ITGA6, TGFB3, PPP2R5E, IDI1, F3, ABHD17B, ADGRA3, PLXNC1,
LYPLA1, PTHLH, ICAM3, KLHDC2, SET, DNMT3B, CGGBP1, BNC2, FGA, WT1, G0S2, ISOC1, CXCL13, THBD, BCL3, CAVIN3, RIDA, CYP4B1, CRYAB, S100A13, ZW10, RBM34, RAP2A, SNAI2, STUB1,
ASPA, SLIT2, EIF4EBP2, TNNC1, POLR2I, NR3C1, AOX1, ASPN, BCL6, LTBP1, PAEP, TMEM47, NNT, BCAT1, TFPI2, FASTKD5, PITRM1, UPP1, NRIP1, ODC1, FBLN5
